# K562 RUCAPARIB 100NM 24H

Organism: Homo sapiens
Source: Enrichr library Sciplex Drug Perturbation Signatures 2025
Set type: genes differentially expressed after treatment with a drug or compound
Resource: https://jaspar.elixir.no/

Up-regulated or higher (498):
FAM13A, RAB11FIP1, PEAK1, SLC25A2, RPTOR, MAP4, WAPL, RBM5, CHD4, RPF2, KRT19, PTMA, SMCHD1, RICTOR, MTOR, ASCC3, GATA1, SERBP1, TNFRSF10B, PIGU, STIM1, OGA, PTCD3, SLTM, STOM,
TSLIG1, SLC2A1, COX6C, BUD23, PKM, GABRG3, PPP6R2, ZCCHC17, STXBP3, NCOA1, MYL4, CMSS1, TNIK, ENPP3, WASF2, VKORC1L1, FSCN1, MMS19, IGF2BP2, TJP1, PRIM2, VAPA, SEPTIN6, XPO5, PIGL,
FBXW7, SFMBT2, ATP11B, NEDD4, TRIP4, TTC17, BICRAL, DDB1, IMMP2L, LDLRAD3, TMOD3, PDXK, POTEF, ANKIB1, CWF19L1, RPS8, ATP1B3, GAB2, LITAF, TAX1BP1, LIMD1, HNRNPL, ZC3HC1, DMAP1, RTN3,
RERG, CYTH3, HBG1, LDHA, UPF2, SFSWAP, SEC63, NCAM2, OSBP, SP3, LRRFIP1, ROBO2, MPG, PIK3CA, DNAJB14, NKTR, RPL3, FCHO2, PUM1, ANAPC5, COPB1, PDAP1, KMT2A, TBL1X, POLR2B,
ZCCHC7, PAN3, BACH2, RPS13, IST1, SUCO, CCT5, EIF3A, MTG2, RNF11, PHF19, UBE2E1, XPO1, GANAB, CORO1C, TMEM116, FBXL13, TRA2A, ARHGEF2, GATAD2A, ARAP1, UTP20, EPB41, CCT7, CDK5RAP2,
ETFA, MCEE, KDM6A, RNASE3, SUPT16H, KNTC1, BTF3L4, ADAMTS6, POLA2, SFPQ, SLC35E2B, GLE1, HIP1, CPNE1, RUNX1, ZER1, ERBIN, CEP20, ATP1A4, CDH12, TRPM7, LOC112694756, MACO1, DCAF16, AIMP1,
TRAK2, RTN4IP1, ZBTB38, SUPT6H, AARS1, TFB2M, LRIG2, EPC2, SERP1, PPP6C, NEK7, SLC25A17, LCLAT1, FBXL12, HSP90AB1, G3BP2, BLTP2, NCOA6, ESD, TGFB1, PSMD5, PPP4R1, DENND6A, SLC35F5, CD151,
PABPC1, ESRRA, SRBD1, TNFAIP8, NCOA4, PPP1R12B, PIP5K1B, RAB10, XRN1, NUP188, RASSF1, HDAC4, NIBAN1, USP34, OLA1, PPIA, SLC25A37, TAPT1, ANKRD28, CDC37, KEL, PKP4, YIF1B, UBE2D2, AHI1,
GNA11, DNMT3B, KNOP1, UBE2B, ADD1, GFPT1, KRT8, SLC25A12, POLR3A, PIAS1, TIMP1, CRY1, TLK1, RILPL1, GNAI3, ITGAV, PARD3, PHIP, SUCLG2, FAM171A1, TTC27, EIF4B, GRB2, DDX42, HNRNPU,
ALDH1A2, CDK6, RBPJ, NCOA2, AFG2A, BCAT1, SUSD1, TUT4, CAVIN1, FBXW2, CHORDC1, TIMM9, DOCK2, KLHDC10, TAF15, CCNI, DGCR2, PIK3CB, KDM2B, MPHOSPH10, ZFAND1, MAST4, ATP2A2, NUP98, USP14,
TAF2, LYN, RABGAP1L, LRRC58, HMBOX1, CLCN7, CD53, TTBK2, CLASRP, POM121, PUM2, HSPG2, MARCHF3, ABHD5, BZW2, UIMC1, PTP4A2, PARD3B, GIGYF2, SLC25A19, YWHAG, KHDRBS1, SEC31A, SEL1L3, DCLRE1C,
GAPDH, SDF2L1, SCAF11, ELAVL1, CYP20A1, GOSR1, AGPAT5, RPL31, MSI2, SLC27A5, UVRAG, CARD8, CALR, MAML2, RPL14, EEF2K, MAPK9, SRP68, HYCC2, RBIS, LIN9, ADAMTS14, PICALM, CMC4, KLF9,
RPS23, LMNA, CRTAC1, RTCB, LRIG1, STXBP5, INO80D, TTC28, AREL1, RNPS1, ARTN, RSF1, RHEB, RPL23A, DENND5A, SLC25A21, TRIM56, ANAPC1, MAPKAPK5, CHID1, SIL1, EEF2, HSP90B1, PPP2CB, LTBP1,
SIRT1, HBA2, SCAF1, LRCH3, TOM1L2, AVL9, ULK1, SRPK1, INTS2, KPNB1, U2SURP, STX8, GNAQ, GON4L, CDC45, SLC5A6, FOXK2, SIAH2, HSP90AA1, HNRNPD, ELP4, UBE2D3, PEX6, ATG2A, RERE,
THADA, CCT2, BAZ1B, UBA2, PRKCSH, LIMK2, HBG2, FAM135A, GALNT15, COX4I1, NETO2, LAMTOR4, SLMAP, PDIA4, SNX1, RPL8, FASTKD1, GDNF, H2AZ1, CLINT1, IP6K1, PPME1, GSTCD, PRKDC, USP6NL,
AGAP1, SINHCAF, CTCFL, VIM, NFRKB, TPX2, STEAP1B, SPAG9, CLEC16A, AIG1, RLF, ZNF277, HSPA8, TRAP1, POM121C, RRM2, PSPC1, ELP2, PPIL2, RPS5, SPAST, H2BC8, UBXN7, KDELR1, USO1,
AP3B1, HSPA9, PREPL, RPS11, PFN1, MDH2, USP49, COA1, KDM2A, RNFT2, RAPGEF2, PPP2R1A, UBXN4, NFATC2, RNF216, CEP85, USP8, SDC3, GOLGB1, HOMER1, NUP214, JAK2, NUB1, MARCHF1, MARCHF8,
MEIOB, LARP1, LARP4, EIF3I, MED15, TANK, EXOC3L2, VPS72, DYNC2I1, XRN2, WDR43, BRCA1, SHQ1, BAZ1A, DNAJC7, RNF213, YWHAE, TRIT1, MMAB, MED27, CAPN7, CTNNA1, GNB1, TRNAU1AP, CNNM2,
HERC4, VMP1, MRPL1, DNAJB6, MED13L, RAB3B, SRPK2, ELOVL5, RPL27, SOX6, EXOC4, RPL35A, RPL37A, PDIA3, RNASET2, ZMYM1, RFC4, SBNO1, ZZZ3, GATAD1, ILRUN, ODR4, ABCC4, TET2, ABL1,
KIF13A, PRKRIP1, DCAKD, MAP4K3, DDX56, WDR33, PEX7, CENPK, SAR1A, ZFPM2, SORCS1, PTAR1, MRRF, PDSS2, FBXO11, INTS7, ATP11C, LMAN1, RAB2A, HADHA, PPP1R9B, NOP2, NDUFV3

Down-regulated or lower (499):
AATF, ABCB7, ABHD12, ABI1, ACACA, ACBD6, ACSS2, ACTN4, ADD3, ADGRB3, ADGRV1, AFF1, AFF4, AGAP6, AGPS, AHDC1, AK1, AKAP11, AMBRA1, ANGPT1, ANK3, ANKRD11, ANKRD12, ANLN, ANO10,
ANP32A, ANTXR2, ANXA1, AP1S2, AP2B1, AP3D1, APLP2, ARFGEF1, ARHGAP21, ARHGAP24, ARHGAP6, ARID4B, ARIH1, ARL15, ASH1L, ASPM, ASXL2, ATF7IP2, ATG7, ATMIN, ATP13A3, ATP2B1, ATXN2, BBS4, BCL2L1,
BCL7A, BMAL2, BRAF, BRIP1, BUB1, CABIN1, CALN1, CALU, CAPN2, CAPNS1, CAPZB, CARD11, CARS1, CBFA2T2, CBX5, CCDC88A, CCND3, CCNY, CD2AP, CDC123, CDC25C, CDC42, CDC42BPA, CDIN1, CDK19,
CDYL, CEP128, CEP170, CEP295, CEP85L, CHD1, CHD8, CHST11, CLASP1, CLCN3, CMIP, CNTNAP2, COP1, COX19, COXFA4, CPEB1, CPED1, CR1L, CRADD, CSMD1, CTBP2, CUL2, CUL4A, CUX1, CXXC5,
CYRIB, DCAF6, DCBLD2, DCHS2, DENND1B, DFFA, DHDDS, DHX35, DIAPH1, DIDO1, DIP2B, DLGAP3, DNA2, DNAAF9, DNAH14, DNAJC6, DOCK8, DYM, DYRK1A, EEF1D, EIF2AK3, EIF2B3, EIF4G1, EIF4G3, EIF5AL1,
ELAPOR2, ELOVL6, EML4, ENO1, ERCC8, ERP29, ESCO2, ETV6, EVL, EZH2, FAF1, FAM20B, FAM222B, FANCM, FASN, FBXO28, FBXW11, FDFT1, FDPS, FHIT, FKBP5, FNDC3A, FNDC3B, FOXP1, FZR1,
G3BP1, GALNT5, GATAD2B, GATD1, GFOD1, GLG1, GLYR1, GMPR, GMPS, GOLGA2, GOLM2, GPC5, GPHN, GPHRA, GRAMD1A, GRID1, GSK3B, GSPT1, GTF2H3, GTF2IRD1, GYPE, H2BC11, H3-3B, HEATR1, HECTD4,
HIPK2, HLCS, HM13, HNRNPC, HOOK3, HP1BP3, IARS2, IBTK, IGF1R, IL10RB, IL6ST, IPO7, IQGAP1, ITFG2, ITGB3BP, ITPR1, JMJD1C, KANSL3, KAT6A, KCTD20, KDM3B, KIAA0319L, KIDINS220, KIF20B, KIF2C,
KIF4A, KLHDC4, KLHL18, KTN1, LAPTM4B, LARS2, LDLR, LGR4, LIN52, LMBR1, LNPEP, LONP2, LRBA, LRP12, LRRC8B, LSM12, LSM14A, LTAP1, MAN1A1, MANBA, MAP3K20, MAP3K5, MAP4K4, MAPDA, MARK3,
MAZ, MBD5, MBOAT1, MBTPS1, MCAM, MCCC1, MCPH1, MCUR1, MED12, MED13, MELK, METTL15, MFSD11, MGME1, MGST3, MIB1, MKI67, MLXIP, MMS22L, MROH1, MRTO4, MTCH2, MTHFR, MTMR14, MTMR3,
MUSK, MYO16, MYO1D, MYO3B, NCKAP1, NCOA3, NDC1, NDUFAB1, NDUFS1, NEBL, NEDD4L, NF1, NFAT5, NFATC2IP, NFATC3, NFE2L2, NOL4L, NR6A1, NRDC, NT5DC1, NUP133, NUP43, NUP85, OGDH, PACS1,
PALS2, PAXBP1, PCDHB16, PCM1, PCMTD1, PCNT, PDCD6IP, PDE4A, PDE4D, PDPR, PFKFB3, PGRMC1, PHACTR4, PHF12, PHF20, PHKB, PI4KA, PIGM, PKIB, PLCL1, PLEKHA5, PPIG, PPM1D, PPM1H, PPP1R12A,
PPP2R2A, PPP4R3A, PRAME, PRKCA, PRKCB, PRKD2, PRKX, PRP4K, PRR16, PSMA1, PSMD3, PSME4, PTDSS2, PTGES2, PTGFRN, PTK2, PTPN7, PUM3, QPRT, QSER1, R3HDM2, RAB28, RAB33B, RAB3GAP2, RAB6A,
RACK1, RAD18, RAD21, RAD9A, RANBP1, RANGAP1, RAPGEF1, RARS2, RBM15, RBM26, RC3H1, REEP3, REV3L, RFX7, RNF115, RNF2, RNF38, RORA, RPL18, RPL28, RPL6, RPLP0, RPLP1, RPS15, RPS18,
RPS2, RPS6, RPS6KA5, RREB1, RRP7A, RSRC1, RTN4, SACK1A, SAFB, SAMD8, SAMTOR, SCAI, SCAPER, SCARB1, SCD, SCFD2, SCN9A, SEC24B, SESN2, SET, SETD5, SFT2D2, SHTN1, SIK3, SKIC3,
SLAIN2, SLC1A5, SLC25A13, SLC2A3, SLC33A1, SLC37A3, SLC38A1, SLC39A11, SLC6A6, SLC7A11, SLF1, SMAP2, SMARCA4, SMARCC1, SMC4, SMC6, SMIM8, SNAP29, SNX24, SNX5, SOD2, SOS1, SPIDR, SPTLC2, SREBF2,
SRGAP2, SRRM1, SRSF4, SS18, SSH2, ST3GAL3, ST6GAL1, ST8SIA6, STAT5A, STK38, STRIP2, STRN3, SYNGAP1, SZRD1, TAC4, TAF3, TANC2, TAOK1, TASOR2, TBC1D22A, TBC1D5, TBCA, TCAIM, TCF3, TCF7L2,
TENM1, TESK2, TET1, TET3, TFDP2, THOC2, THRAP3, TIMELESS, TLK2, TMEM165, TMEM181, TMEM273, TNRC18, TNRC6A, TOP2A, TOP2B, TPM3, TRAK1, TRAPPC10, TRIM11, TRIM27, TRIM33, TRIP11, TRRAP, TTLL12,
TXNRD2, TYW1, UBAP2, UBE2E3, UBE2L3, UBE3A, UBE3C, UBE3D, UBN2, UBP1, UBR4, UBR5, UCHL5, UNC13B, UPF3A, USP15, USP32, VCL, VPS13A, VPS13D, VTI1A, VWA8, WARS1, WDFY2, WDPCP,
WDR12, WWOX, XPR1, XRCC4, YES1, YIPF4, YIPF6, ZBTB20, ZBTB35, ZC3H13, ZCCHC14, ZDHHC17, ZFR, ZFYVE9, ZNF212, ZNF292, ZNF318, ZNF33A, ZNF496, ZNF611, ZNF721, ZNF83, ZNRF3, ZYG11B
